Experiment: TFAP2C SIRNA HUMAN GSE15481 CREEDSID GENE 2895 UP
Species: Homo sapiens
Database: ChEA3 benchmark signatures
Content: genes that go up after a single transcription factor is knocked out, knocked down or overexpressed (GEO study)

Genes (307):
PLD1, PTGR2, CYP1B1, GSTZ1, PRTFDC1, RAB24, NAMPT, SLC12A8, OPN3, ODC1, ASH1L-AS1, MALL, CAB39L, SDR16C5, LAMB3, ZNF808, P4HB, BPGM, PTGS2, ZNF682, HLA-DRB5, HLA-DRA, GYS1, TPM3P9, AHSA1,
GALNT4, IGFBP5, PRDX4, ID1, LRRC61, TMEM45A, GASK1B, HLA-DRB1, H2BC4, CRABP2, MARCKS, IFNGR1, EGLN3, PI3, SAA4, ZNF267, VNN3P, MAFB, KLRC1, SLPI, HLA-B, FCRLB, SERPINA3, PMS2P9, RASGRP1,
TMTC2, POR, CCL2, CD55, G3BP2, HLA-C, HMOX1, GOLGA2, THBD, BTN3A3, KRTCAP3, OGFR, KRT6A, MXI1, SPAG4, CXCL1, CCDC196, KRT6B, CHI3L2, ERO1A, CEBPB, VOPP1, CCDC144BP, S100A9, CGN,
LRP12, PEX11A, EEF1A2, SERPINA1, CKB, PALM3, TM9SF4, ZNF117, GJA1, RABAC1, STYK1, ANGPTL4, GANAB, CHIAP2, UGT1A4, PAXIP1-DT, ZBP1, RARRES2, ADAM2, MORN2, OSMR, GK3, CFAP36, ORM1, CYP1A1,
IL17C, PMAIP1, HMCN1, EXOC2, TRIM37, PLAT, ZNF702P, HMGN2P46, CDH26, CCL3, SULF1, GJB2, FOS, EHF, PIAS3, ST8SIA4, UPK3B, TNFAIP6, ASCL1, CXCL8, GDI1, ALDH3A1, DHX57, ANKRD36B, DENND5A,
LYN, BDKRB2, FKBP11, TET2, HCP5, NOL3, CASP7, TYRP1, TFF3, RAG2, ADGRF4, RBL2, GLRA3, IGFBP3, SMYD3, EPHX1, BMPER, TUBB2A, HLA-E, CTSD, THEMIS2, STEAP1, ZC3H12A, H2AC19, HLA-J,
ELMO3, SELENOM, CXCL10, IGSF1, GBP3, SAT1, HLA-G, ZP3, CRYZ, IFI44, IL6, SPRR3, BTN3A2, MED11, PLIN3, TMPRSS11E, GUCY1B1, GEM, ID2B, PSMB8, RAD23A, DEFB4A, FAM114A1, KYNU, GCLM,
TLE5, LACTB, ENO2, FHL1, HSH2D, TRIB2, RHCG, TMEM37, HLA-F, SALL2, PGR, CDR1, PIR, NME4, PGM1, UGT1A10, SCCPDH, RDH14, BID, CPE, MX2, ZBED10P, STX12, NOD2, GIMAP2,
BAIAP2L1, GFPT2, CCL20, NFIL3, BPIFB1, H2BC21, RIN2, LCN2, GDPD1, S100A8, WIF1, TNFRSF11B, TEX19, C1R, HILPDA, ATXN7L3B, PIM1, UGT1A6, TFPI, BIRC3, ARRDC3, INHBA, BPIFA1, PHTF1, ITGA5,
FOSL2, ASZ1, HCG4, GTPBP2, FOXD1, FGF13, PTGR1, ZNF512B, TUFT1, PNRC1, RNF183, TMEM117, BEX2, SGK1, ZNF680, DSPP, RAB9A, MED24, DNER, CFB, WIPI1, CMKLR2, PAPSS2, NLRC5, ZDHHC16,
GK, ADM, PAM, PDK4, SGMS1, IKBKE, KCNG2, TNFSF10, ORM2, SAA2, GRB14, FBP1, TNFAIP3, PRSS2, ITGB8, EGF, AKR1D1, JUN, RIT1, EMC6, RHOBTB1, C3, ME1, CLIP4, WSB1,
MAP3K8, RUBCNL, HLA-DRB3, PFKFB3, DDIT4, SLFN5, C2CD4A, MLYCD, TAGLN2, KLHDC7B, PLIN2, DUSP2, SYT1, ZNF616, WFDC21P, ST3GAL5, ARL14, GBA1LP, ID4, TNFRSF21, ARMCX2, PDZK1IP1, TUBA4A, UBE2E2, SLC31A2,
CALCR, ZNF652, TMEM9, H2BC5, PLOD2, C1S, TAGLN
